Organism: Homo sapiens
Source: Enrichr library LINCS L1000 Chem Pert
Set type: genes differentially expressed after treatment with a drug or compound
Resource: https://clue.io/

Up-regulated or higher (59):
NPHP4, NOS3, CYP2W1, NRF1, IDH3B, PNMA2, CAPRIN1, ADRA2B, ALOX5AP, CAPG, BRD3OS, CEP76, NPAT, CLEC16A, FLJ42627, IFNW1, APEH, CDKN2D, APMAP, PTGDR, AKT1, PAX4, BTN3A2, POP4, TALDO1,
CEP72, GHR, AASS, ARHGAP28, TANC2, ADH5, ACKR4, COIL, ADRB3, FSTL3, KIF2C, CDC14A, DCAF11, CAPN9, ITGB3BP, HNRNPH3, INTS9, CPD, FASTKD5, INTS3, TBC1D1, TOX4, ENDOU, PLCE1, IL21R,
TIMM22, G6PC2, NEU2, ATF1, AK2, ATP2B1, ADD3, ASAP2, SLC27A3

Down-regulated or lower (28):
ADAMTS2, AGO2, ANK2, ATP2B2, BABAM2, BLOC1S1, BRCA1, DDX3X, DOT1L, DPF2, DR1, EIF4EBP1, GFI1B, HESX1, IL6ST, KPNA6, MAPKAPK2, MAPKAPK5, ODR4, OXCT1, P4HA2, PAFAH1B3, PLCB3, PLEKHM1, RECK,
TFDP1, ZC2HC1C, ZMIZ1

Gene list: CPC007 PC3 24H-BRD-K83194053-10.0
